Organism: Mus musculus
Source: Enrichr library HDSigDB Mouse 2021
Set type: gene signatures collected for Huntington's disease research
Resource: https://www.hdinhd.org/

Genes (747):
Rnf6, Rprd1b, Gdnf, E2f6, Tbx6, Phrf1, Stt3b, Manf, Prkd2, Wdtc1, Irf9, Lonrf1, Fndc8, Icam2, Alkbh5, Atg101, Brd1, Dhx8, Lsm14a, Irs2, Gpr176, Iqce, Opa3, Baz1b, Vcf1,
Capn10, Fli1, Hif1an, Pold3, Stk38l, Men1, Spred2, Slc25a44, Utp4, Arih2, Plpp6, Wac, Papola, Nbn, Crip3, Rbm18, Vgf, Hs6st1, Tmem87a, Dapk1, Arhgef3, Kansl2, Srsf10, Cspp1, Cdv3,
Gpr3, Ip6k2, Rangap1, Entr1, Pten, Ptgfrn, Peli1, Tgm2, Utp15, Tmem170b, Mex3c, Gpr4, Ccdc97, Gch1, Khdc4, Dnaja4, Actr8, Dcaf1, Hspd1, Arhgap39, Frmd6, Gpr63, Slc72a1, Rnft1, Bud23,
Aqr, Rtl5, Txlng, Ahsa1, Hmgcr, Mrtfb, Gimap6, Kdm2a, Nacc1, Sec24c, Heatr3, Acap2, Slc38a2, Tbc1d15, Clk1, Dpf2, Uba5, Fbxl14, Bsn, Eri1, Camta2, Mocs3, Unc119b, Mkks, Zw10,
Map3k13, Zbtb26, Pja1, Phf23, Slc15a4, Prdm15, Csnk2a2, Ubap1, Synj2bp, Pfkfb3, Trmt1l, Ell2, Camsap1, Umps, Parp1, Abca9, Kbtbd2, Prrx1, Plekha3, Rasa1, Tmem64, Lrrtm4, Rrp7a, Cstf2t, Trak1,
Emsy, Mrm3, Dffa, Slc66a2, Ppp1r13b, Mllt3, Mfhas1, Skp2, Slc35e1, Plcl2, Ppp1r3c, Smarce1, Kcnh1, Spire1, Cep83, Mlec, Katna1, Lratd1, Klhl29, Ccdc117, Hsp90ab1, Mapk6, Nes, Mlx, Psme4,
Serinc3, Chordc1, Wdr20, Dpysl5, Mest, Ankrd10, Avil, Etv6, Klf2, Narf, Snap29, Nadk, Mul1, Nrbf2, Galnt2, St6galnac5, Cdc42se1, Ltn1, Mrpl19, Ncoa5, Wipf2, Stk40, Pkd2l2, Gfod1, Uhrf2,
Ciita, Hnrnpf, Prss53, Mfap3, Srfbp1, E2f3, Birc2, Kdm7a, Por, Nop9, Zkscan3, Spred3, Smarca5, Fscn2, Cobl, Hspa1a, Flcn, Dnajb5, Phlda1, Dusp11, Egln1, Dnajc3, Eif4e2, Galr2, Zc3h11a,
Tra2b, Kctd12, Wasl, G3bp1, Crmp1, Snrnp48, Per2, Csnk1g3, Tnpo3, Prpf3, Golph3, Abt1, Rab11fip3, Sf3b1, Kcnv1, Tmem168, Klhl25, Heca, Grwd1, Lsr, Mcl1, Caap1, Zmym1, Axin1, Setdb1,
Dmc1, R3hdm2, Man2a1, Adam10, Hspa5, Otud5, Mdm2, Trim16, Eif3b, Mtmr4, R3hdm1, Proser3, Nlk, Cggbp1, Aacs, Clint1, Elovl4, Cnot8, Ctu1, Rnd3, Sh3rf3, Syvn1, Sybu, Zc3h15, Azin1,
Mtmr1, Pou3f4, Enox1, Cbfa2t3, Rheb, Susd6, Tsga10, Ccdc137, Edrf1, Nostrin, Sir2l1, Il18bp, Polb, Mxi1, Kti12, Kcnf1, Rpn1, Zbtb11, Nob1, Hspb1, Ankrd13a, Furin, Nr4a3, Irgq, Etv5,
Syt4, Cdc73, Spry4, Nos3, Dnajb4, Lrrc8c, Ikzf1, Slc25a42, Fam174b, Mapda, Btaf1, Apex2, Rubcn, Banp, Psen1, Dnajc28, Cnot2, Cdc7, Map3k8, Lrrc7, Lgalsl2, Nr1d2, Dusp8, Bms1, Utp25,
Adam8, Impg2, Nxf1, Sik2, Mall, Jmjd6, Scaf8, Papolb, Pcgf6, Nup153, Hspa14, Pip4p2, Aff1, Zc3h12c, Zpr1, Cpsf4l, Kansl3, Rgl1, Mark1, P2ry14, Wdr5, Ak2, Fam220a, Tiparp, Rbm17,
Dnajb11, Mrps6, Chka, Utp11, Psme3, Slc36a1, Ralbp1, Rbm15b, Fkbp4, Hs2st1, Foxj2, Snai3, Uba6, Mapk14, Ppm1b, Ppp1r3d, Prkag2, Tmem252, Ranbp2, Ppp2r1b, Parg, Serpinh1, Pias2, Dusp3, LTO1,
Dcaf12, Etf1, Noct, Mtrr, Mei4, Tle4, Dpysl2, Prdm2, Zc3h3, Zdhhc14, Pprc1, Sf3a1, Patl1, Brd4, Apln, Snrk, Phtf2, Klf4, Hnrnph1, Zswim4, Hes5, Smarcad1, Utp18, Spindoc, Fip1l1,
Ccnt2, Fbxw7, Klf6, Vegfa, Msantd2, Trib2, Irf2bp2, Zscan22, Ythdf3, Bsdc1, Dnajb1, Trmt44, Snapc3, Kdm5c, Ehd2, Bcl2, Hectd2, Lin37, Phospho2, Ostc, Ndufaf4, Rnf111, Lrrc47, Siah2, Lrrtm3,
Herpud2, Mapre2, Pde4dip, Sox18, Bicd2, Dnajc1, Txnrd1, Crk, Slc4a1ap, Tsc22d1, Smad4, Bcl6b, Cnot9, Plekha8, Dgkd, Calr, Stip1, Plaur, Ist1, Dimt1, Plpbp, Klhl8, Rbm41, Cog6, Arid4a,
Swt1, Coq5, Casc3, Prpsap1, Trim27, Fam222b, Sh3rf1, Abce1, Ythdc1, Senp8, Ppp4r3a, St13, Mafg, Cacybp, Ubtd2, Itga10, Btbd10, Pcgf3, Plppr5, Mmp24, Kmt5a, Usp38, Atg12, Pygo2, Taf3,
Hspa8, Cdh11, Fbxo46, Epc2, Stk4, Exosc6, Sike1, Ctdp1, Prpf6, Srp68, Slfn5, Ppp1r15b, Pla2g4c, Lman2, Naa50, Hipk1, Zmat3, Zbtb40, Sec11a, Jak2, Epha6, Fcho2, Cpsf7, Ctnnd1, Sytl1,
Dlst, Brap, Bhlhe40, Tmem185a, Krit1, Clk2, Htr2a, Sclt1, Dnttip2, Nufip1, Aggf1, Pkn2, Mogs, Cry1, Dhx33, Qtrt2, N4bp1, Sh2b3, Abraxas2, Epha2, Insyn2a, Hspa1b, Zdhhc7, Rbm14, Dcun1d3,
Rnf4, Ociad2, Acer2, Clpx, Pdia6, Dennd6a, Kcnj8, Chst10, Mbnl1, Tmod3, Samd4b, Grk6, Dusp4, Ccdc6, Exoc5, Ddx31, Abcf1, Ubfd1, Gdap2, Cct7, Retreg3, Nck1, Sgsm1, Bhlhe41, Zfhx2,
Hsp90aa1, Ak4, Gabpa, Gabra2, Gemin5, Git2, Tcof1, Mxd3, Enc1, Bysl, Ythdf1, Crem, Brpf1, Maml1, Bclaf3, Ncbp1, Aldh18a1, Midn, Dram1, Zfp62, Osmr, Hivep2, Isy1, Sin3b, P4ha2,
Mark3, Nptx2, B4galt3, Wee1, Dedd, Ripor2, Dedd2, Arid5a, Tex10, Tdp1, Hacd3, Tyw1, Zbtb2, Tbc1d10a, Chfr, Afap1, Rbm28, Rbm3, Dcun1d2, Tbp, Ddx10, Rnf216, Gpatch8, Foxk2, Syk,
Slc39a10, Bcl6, Upk1a, Tent4a, Xbp1, Zfyve1, Mat2a, Mtus2, Ints8, Palmd, Plekhm1, Zbtb33, Uspl1, Faap100, Chtf8, Arhgef7, Tet3, Sec61a1, Rbm6, Atxn7, Usp10, Gtpbp4, Rab3ip, Ubn2, Ccnl2,
Rbm15, Qrich1, Psmd11, Mthfd1, Fndc3b, Soat1, Ddx50, Gpr75, Mettl16, Srsf3, Sf3b3, Tmem11, Usp31, Creld2, H3c13, Max, Mgat4a, Atp6v0a2, Purg, Ptchd1, Cnot4, Fastkd5, Eaf1, Vcl, Top1,
Ankrd13c, Dlk2, Csk, Prkcsh, Rbm12, Myh9, Schip1, Pdia4, Triap1, Prpf38b, Rnf10, Trib1, Gne, Ift56, Ccdc66, Urb2, Nop2, Mpp2, Ncs1, Trex1, Hmgxb3, Slx4, Fxr1, Mrpl35, Hps4,
Hnrnpc, Zdhhc6, Rpain, Arhgef5, Rin3, Atg5, Gtf2e2, Apold1, Pdia3, Slc5a3, Dnaja1, Ppil4, Cyp2s1, Mamld1, Anapc10, Arhgef18, Stau1, Bicdl1, Mxd4, Ptpn1, Fam120a, Fosl2, Mis12, Srek1, Esco1,
Klf10, Hsph1, Rps6kc1, Heatr1, Arf6, Zhx2, Dlgap4, Arih1, Jarid2, Spata2, Fgfr1, Larp4, Tra2a, Metap1, Maff, Atxn2, Rap1b, Klf5, Abhd6, Prpf18, Eml4, Sptlc1, Plod3, Spred1, Atg16l1,
Rspry1, Smg7, Derl2, Fosb, Pcsk1, Tox4, Nup62, Galnt7, Pde4a, Lamtor3, Map3k4, Ercc6, Lrrc59, Kbtbd4, Ubn1, Taf12, Nop58, Fzd4, Rbm4, Coq10b, Fam227a, Tubd1, Mvd, Bfar, Fbxo42,
Shq1, Ripor1, Lemd3, Spag1, Sdf2l1, Gja5, Tspan5, Vps54, Erp44, Pdf, Taf6, Ranbp9, Med20, Tmcc1, Fbxo33, Unc79, Sae1, Ubac1, Map4k5, E2f4, Mtf1, Gmppb

Gene list: Striatum RNA M14 Module (Cyan) PMID26900923
Study: PMID:26900923
